CRCGN015_MCF10A_48H:L02
Homo sapiens, Harmonizome dataset Carcinogenome Chemical Perturbation Carcinogenicity Signatures

aflatoxin-b1 32.1 um perturbation at 48 h in MCF10A (Carcinogenome)

Set type: small molecule perturbation
Association: gene-small molecule perturbation associations by differential expression of gene following small molecule perturbation
Measurement: gene expression by L1000 assay

Increased expression (159):
CDPF1, SESN1, MAP7, RGS2, GATA2, ADO, PPP2R2D, PRR15L, TIMM22, FDXR, CRY2, STXBP1, FHL2, MARCHF2, IL4R, LIMK2, CAB39L, ZNF79, PIGV, AEN, ZNF350, CD40, CCS, EEF1A2, DUSP14,
TNFAIP1, RHOF, MOK, OSBPL2, ZHX3, SPINT1, ATP6V1E1, DLK1, WDR25, CCDC186, PINK1, ADAT1, ALOX15, RWDD2A, POLD4, RAB6B, GPR87, GDI1, CDC16, NCF2, GADD45A, ELMO3, FAM131B, TUFT1, CAMTA2,
RAP1GAP2, FBXO2, TSGA10, SLCO4A1, P4HTM, MLYCD, L2HGDH, NGRN, VPS37C, TRAPPC14, PTPN1, ZNF197, TMEM134, EVC, CDH22, MSMB, NEBL, WIF1, SCRN3, HLX, RNLS, STEAP4, CALCOCO1, PIK3IP1, BAHD1,
DNAH7, TEX14, SPATA20, CDC34, EPHA2, CDIP1, ZNF415, SYT17, ZCWPW1, MRAS, BBC3, PPP2R5B, PF4, ATF3, ARHGEF18, CNPY3-GNMT, BRINP2, TOP6BL, LPCAT3, ZNF239, BABAM1, EFCAB6, SPAG6, ABCA7, PPBP,
PPP4R1, PAOX, ZNF768, MYL9, SLC2A1, YIPF1, NECAP1, MTMR3, CCND2, TMEM127, CSF2, OR51E2, JOSD1, CYP2C8, GNG3, TRIB1, ZNF136, GZMH, MAP3K5, BCL2L1, BMPR2, CD160, BRINP1, KLRD1, KCNK3,
SURF2, ELMO2, AGER, CAMK1D, IRF6, BSDC1, HLA-G, AKAP5, SLC7A2, ZC3H12A, DNAJB2, TMEM59, ONECUT1, NOP10, ATOSB, SLC6A9, ZNF629, FGR, KIAA0319, KCTD2, GRAMD1C, CYTH2, BICRA, HSD11B1, PEX19,
ZC2HC1C, HRH2, H2BC21, PXDC1, SLC1A1, ZNF226, PHF21A, ITPKC, CACNA1D

Decreased expression (226):
CDC20, PCNA, KIF14, CCNB2, PLK1, ASPM, MELK, CCNA2, TOP2A, BIRC5, DCK, MAD2L1, TTK, KIF11, HJURP, POLE2, SPC25, HMMR, PARP1, CENPU, STMN1, DLGAP5, NCAPG2, NEK2, GINS2,
UBE2C, CDK1, CENPA, KIF4A, HMGB2, MCM10, DTL, CDCA8, LBR, CDCA3, DEPDC1, RFC3, EXO1, MCM6, PBK, CEP55, EZH2, ASF1B, UFM1, FBXO5, SMC4, SHCBP1, CDKN3, FANCI, KIF15,
EXOSC8, RACGAP1, MTHFD2, SPDL1, NEIL3, MKI67, RFC4, SPAG5, TPX2, KIF18A, H2AZ1, ZDHHC6, FOXM1, TROAP, KIF20A, CDC45, ECT2, CDC6, NUSAP1, NCAPH, OIP5, NDC80, CHEK1, GTSE1, ANP32E,
CCNB1, MCM7, MCM5, KIF18B, DBF4, TK1, KIF23, DEK, GINS1, HELLS, PTTG1, STIL, TRIP13, NUP54, DONSON, ORC6, BARD1, TCERG1, PIMREG, ATAD2, NCAPG, PSMG1, VRK1, FIRRM, DTYMK,
ANXA3, TSNAX, PCLAF, SUV39H1, CDK4, LMNB1, ISOC1, KIFC1, BLM, ELOVL6, PRC1, TACC3, HADH, FEN1, CHAF1B, SNRPE, NUP133, MIS18A, DSN1, OAT, ERCC6L, PROSER1, ITGB3BP, CENPN, MT2A,
OXCT1, LPGAT1, SNRPA, TARBP1, PSRC1, EXOSC9, TMPO, SRP9, ENOPH1, CENPF, PARP2, CENPM, RMI1, NUP205, BLMH, EPB41L2, GGH, CKS2, RRM1, KPNA2, ARL6IP1, NDC1, POLR3K, CKAP2, H2AX,
DHFR, CDC25B, CDC25C, ZWINT, LSM2, HPRT1, MCM3, LDHB, PARPBP, AURKA, ALG6, RBBP7, PAXIP1, SRSF2, RRM2, ALDH9A1, NAE1, NUP43, HMGB1, CEP170, KNTC1, USP1, HACD3, TUBA1B, ZNF83,
TIPIN, CARHSP1, ZBTB35, NCAPD3, UCK2, IGFBP7, ZWILCH, MCM4, CDK2, UBE2S, CDT1, SF3A3, SLC25A46, CCP110, SDAD1, NUCKS1, DNAJC9, CASP7, IARS2, RAB33B, RBL1, DNTTIP2, TP53RK, CASP8AP2, USP13,
UNG, AURKB, PRKDC, POLA2, ECHDC1, CBR3, CENPS-CORT, KPNA3, CKAP5, BUB1, PRMT3, CENPE, SRRM1, PSMG2, WDR12, UCHL5, ARHGEF6, XPO1, SKA1, IPO7, MTR, SEC13, SEH1L, REV3L, HNRNPA2B1,
CD320
